# HDGFL1

Organism: Homo sapiens
Source: CM4AI KOLF21J CRISPRi Gene Perturbation Atlas, Harmonizome

Up-regulated genes (207):
ACKR1, ACKR2, ADAT1, AGO1, APBB3, AQP6, ARHGAP20, ASB18, ASIC3, AZGP1, BAIAP3, BFSP2, C1QTNF9, C20orf144, C20orf204, C8orf48, CABCOCO1, CACNA2D2, CALML6, CAPN14, CAPSL, CCDC13, CCNB3, CD99, CEP112,
CFP, CHML, CHRFAM7A, CIMIP3, CLEC2A, COX7B2, CSMD3, CSTL1, CX3CR1, CYP4A22, CYSLTR1, DARS2, DAW1, DCHS1, DCLRE1C, DEFB134, DENND11, DMTN, DNAAF6, DNASE2B, DRC12, DUXB, DZIP1L, EDDM3A, EGR2,
EHD4, EIF2S3B, ENTPD3, ENTPD8, EP400, ERICH4, ERVFRD-1, ETV1, F2, FAM180A, FAM240A, FBXO40, FBXW8, FCN3, FOXS1, FUT3, GABRR1, GARIN5B, GCLC, GGT6, GOLGA8J, GPR151, GRK7, GYPC, HEATR9,
HES2, IBA57, IFITM10, IFT38, IL31RA, IRF1, ITGB2, KCNE1, KCNH3, KCNT1, KLHL31, KLK11, KRT15, KRT222, LAMB2, LAMTOR3, LCN1, LDHC, LRRC71, LST1, LTF, LYAR, MAEL, MEPE, MIOX,
MNX1, MORN1, MS4A13, MUC1, MYH15, NCBP2, NME5, NOD2, NPAS4, NUAK1, OR4D9, OR52A5, OR7D2, OSGIN1, PABPC4L, PCDHAC2, PCDHB11, PCDHGA3, PECAM1, PGR, PHOX2A, PLA2G4D, PLCH2, PLVAP, PNLIPRP3,
PRDM12, PTGDR, PTH1R, PTRHD1, RAB11FIP3, RAMACL, RD3, RGL4, RHOXF2, RNASE6, RNF113B, ROPN1L, RSPH14, SAA4, SCG2, SDSL, SEC24C, SEPTIN12, SERPINA10, SERPINI2, SHISA8, SHOX2, SI, SIX6, SLC17A2,
SLC22A11, SLC22A13, SLC22A24, SLC39A5, SLC51B, SLC7A4, SOWAHB, SPATA3, SPATA46, SPDYE9, SPHKAP, SPI1, SPON1, SPRR2E, SSTR5, ST6GALNAC1, STOML2, STYXL2, SULT1A2, SUSD3, TAL2, TCN1, TCTN1, TEX19, TFAP2A,
TGM6, THEM5, THEMIS2, THTPA, TM9SF2, TMC8, TMEM132E, TMEM200C, TMEM265, TMEM272, TMPRSS6, TMPRSS7, TNFRSF13B, TNFSF10, TP63, TPH1, TPPP, TREML1, TRIM74, TTLL13, TUBB2A, UBR3, UCP1, UGT2B7, WFDC9,
WNT7A, WWOX, XAF1, XKR3, ZCCHC9, ZFHX3, ZSCAN4
